Organism: Homo sapiens
Source: Enrichr library LINCS L1000 Chem Pert
Set type: genes differentially expressed after treatment with a drug or compound
Resource: https://clue.io/

Up-regulated or higher (31):
TM4SF1 TAP1 NEU1 PRSS3 AKR1C3 EPAS1 LIPG PCK1 TRD CDH1 ACSL1 PSMB9 CYB5A UCHL1 SQLE TRDV3 SLC2A6 SCD FTH1 RAC2 DRAM1 IDI1 HMGCR IGHM HMGCS1
SC5D ME1 HOPX PSMB8 INSIG1 MSMO1

Down-regulated or lower (26):
DHRS2 GOLGA8A S100P CDH11 TCN1 CXCR4 KLK11 ESR1 SPR HOXA10 TPR PIK3R1 COL5A2 HSPA2 RGS1 SCGB2A2 EGFR SPP1 LTF SCGB1D2 CXCL5 EPHA3 NAP1L1 VCAN NPY1R
CXCL6

Gene set: LJP005 MCF7 24H-SB590885-10
